Organism: Homo sapiens
Source: Enrichr library LINCS L1000 Chem Pert
Set type: genes differentially expressed after treatment with a drug or compound
Resource: https://clue.io/

Up-regulated or higher (14):
AASS, BMP3, DTNA, HAVCR1, IGF1R, IL16, INF2, ITFG1, NBR1, NPRL3, NRF1, PTK2B, RAD50, SOS2

Down-regulated or lower (7):
APBA1, C6orf62, CD3E, DHRS2, DMWD, EPOR, PRB1

Gene list: CPC001 VCAP 6H-sch 58261-10.0
